CDK8_knockdown_129_GSE30816
Homo sapiens, Harmonizome dataset GEO Signatures of Differentially Expressed Genes for Kinase Perturbations

Study: GSE30816
Link: http://www.ncbi.nlm.nih.gov/geo/query/acc.cgi?acc=GSE30816
Set type: kinase perturbation
Association: gene-kinase associations by differential expression of gene following perturbation of kinase
Measurement: gene expression by microarray

Increased expression (300):
PRRC2A, MID1IP1, PIP4P2, TTYH3, FANCC, DGKZ, LSR, NBEA, E2F5, BBC3, CNIH2, MXD3, DLG3, ACSL4, SKAP2, PSME2, GPM6B, TUBA1A, C9orf40, ZNF687, SS18L1, ATF5, STRAP, CAMK2N2, LEF1,
NCAN, ADGRL2, RPL14, C15orf61, CNKSR3, SLC38A1, STAG2, B9D1, WIPI2, LZTS2, MIF, NCEH1, EPHA2, HERPUD1, SERTAD3, TSLIG3A, ARHGAP35, SBF1, CEP131, SLC6A9, MTHFD1L, POGLUT2, XRCC4, PYCR2, CIART,
NAAA, BAHCC1, NOTCH2, PPIB, AP4S1, SQLE, ARL6IP4, MSRA, PCBP4, SPC24, HBP1, STRBP, GADD45A, BRCC3, NFATC4, UBE3B, MARCHF8, ARMCX1, GEMIN5, ARHGAP4, MOSMO, IDNK, IGSF10, RUSF1, MTA1,
LBR, THOC6, CUEDC2, SP8, SAP25, L2HGDH, ARMC5, INIP, AIP, ZNF627, RMDN1, LRFN4, GSTP1, MNT, GINS3, FRMD4B, ARMCX3, NT5DC2, SYNCRIP, TNRC6C, POLR3GL, PSME1, MED25, RENBP, SLC30A9,
PLP2, CLPP, ZEB1, SUV39H1, PLK3, B3GALT1, RCE1, STYX, STK39, TYMP, B4GALNT1, ZNF644, LRRK2, HSF1, KPTN, JADE2, LSM6, IGFBP2, AMFR, COPE, PLA2G6, DCHS1, POMGNT1, ANTKMT, TCEAL9,
WT1, TMEM42, WDR83OS, TMEM214, HUNK, MON2, SHOC2, ODAPH, GPD2, LRRC49, PPP1CB, REEP3, UBE2R2, GPAA1, CCDC12, PCMTD1, PCLAF, VWA8, GON7, MAPK11, PRMT3, NDUFAB1, RPL27A, SNTA1, ECHS1,
NEURL4, RIOX2, ZNF565, C11orf68, HNRNPDL, TACC1, LDAF1, LIMD2, DDX1, VEPH1, SERTAD2, EMC10, CORO1B, BTG3, SLC23A1, CHD9, DHPS, ZC2HC1A, LYSMD2, TIAL1, PI4KA, SIK3, MTFP1, SWAP70, VARS2,
TFRC, CLIC4, FADS2, FYCO1, SGPP2, USP28, DNMT1, LAPTM4A, PIK3R2, VEGFB, ALKBH6, JTB, PDE1B, CDK2AP2, TMEM43, DROSHA, CTDSP1, PNPLA6, MGAT4B, BUB1, NUDT19, CNPY2, ZNF496, PFKL, FRMD8,
SLC27A1, VRK3, BLOC1S1, DSG3, DENND11, CRLS1, RHBDL3, NAA15, METTL25B, PRKX, ABCB8, DPH3, PRUNE1, MAU2, PISD, DHX15, CCND2, BCAR3, PLEKHH3, TESK2, TOP2B, MYEF2, HIP1R, SHH, MEST,
SMCHD1, PITRM1, HCCS, MSANTD3, OR51S1, LRP12, KLF10, SLC22A17, VLDLR, PAK1, PITX3, VWA5A, PLIN3, CLCN3, CTF1, BNIP3, ATP13A1, DPYSL3, NR6A1, GSTM5, DDX17, FBXL16, AGO1, SP4, CSNK1G2,
ATP6V0C, UBE3C, TUBB, KMT2A, TRIO, DHCR7, ARFIP2, SIL1, FXR1, IP6K1, USP44, TMEM222, NDUFA12, MAT2B, THBS3, UXT, SREBF2, NABP2, ZNF704, ENDOV, HSPA13, ARPP19, TDO2, SCO1, SMAD4,
MAGED1, PCSK9, CCDC136, MAPRE1, PFKP, GNPAT, VPS50, RDH14, TFE3, PKM, DTX4, PPP4R1, PRPS2, PLEKHA5, FRMD5, ANKRD13B, HACD2, EEF2, EPC2, REPIN1, FRA10AC1, GMPS, SORT1, LRIG3, GBP2

Decreased expression (300):
BMP4, HPS6, MAD1L1, SLC5A6, PROCR, ZBTB32, PLAC8, NR4A1, AK6, GSN, DERL1, TTC1, SLC26A2, INHBB, SPAST, CYBC1, NOCT, TACO1, LEPROTL1, TEX264, WTIP, COPS6, PPP2R5A, CASZ1, POLR3K,
MRPL36, TRAPPC1, MRS2, MYL6, UCK2, TAGLN, SIRAL1, MYL12B, PROS1, TXNDC17, RBMS1, EIF2S1, NOPCHAP1, GSKIP, RPAP2, ITPK1, FAABTP, SEC24B, PTAR1, USP16, CYP2S1, CIRSR, NOC2L, MTOR, SDAD1,
HNRNPA2B1, DBI, CISD3, ULK1, DNAJC18, C1orf174, CAMKK1, HBEGF, RMND5B, GTF2H2, SWI5, CDIP1, RBM28, U2SURP, POPDC1, ZFP69, TNFRSF12A, ATP6V0A2, SAMD11, MRPS6, ZCCHC17, MRPL43, HSD17B7, ZNF205, CEP104,
PDGFA, BCL6, TSPAN31, GRB7, YWHAB, PTP4A2, PPAT, CYB561A3, TRNP1, AKR1B10, PTBP3, LGALS1, GNG12, DET1, IKBIP, NHERF4, ETV4, S100A10, AGBL3, HSPE1, SH3BP1, DUSP12, TUFT1, PDK4, EPS15L1,
MFAP1, AMACR, PPP1R15B, CIMIP5, PLCD1, CSTF3, ACTR10, RFXANK, SH3TC1, ENC1, CDC42EP3, MMUT, ASCL1, HDLBP, SNRNP48, CDCA3, MPPE1, GJB3, ESRP2, OLA1, TSPAN1, PTGS1, YKT6, MRPL45, CRTAP,
STK35, BUD13, DYNLT5, CSRNP2, TCF25, WDR12, MRPS26, MRPL49, SLX9, FBXO34, CCNF, DDX51, KBTBD4, SNAPC4, FRG1, H2BC10, NFS1, WASHC3, OR5K3, SLC7A6OS, RNF215, C6orf120, PHLDA1, PEX11B, UTP3,
GADD45B, DDX21, H2AX, NGDN, EMP2, TENT2, RNF169, MRPL51, ASS1, LRPAP1, ZNF574, RNF31, SNU13, MARS2, POLRMT, OR1A1, ADGRA2, MRPL1, ZNF106, MUL1, MTFR2, MED10, RMDN2, KIFC3, SPTY2D1,
LMOD1, ATE1, ZFPM1, ALKBH4, GJB5, BAG1, NDUFB11, PPCS, NDUFB10, KLF4, TICRR, CTNNBL1, MED30, S100A6, RNPEP, CFDP1, ATP7B, MRPL10, SCYL1, MRPS16, UCHL5, PRSS36, YIF1A, LRRC59, EME1,
SCAMP5, AASDHPPT, H2BC5, HMCES, CYCS, EEFSEC, CEP170B, MRPL40, NDUFA10, RNF41, FOXK1, GRB2, RNF141, UPF3A, LTO1, PPP1R9A, LAMTOR2, CRIM1, BYSL, RAN, WDFY1, RFC2, RFFL, KIF3B, NECAP2,
FKBPL, RPL27, SLC35F5, UFM1, PCNX4, UBFD1, ELOF1, CHST14, MRPL19, H2BC26, RRP1B, METTL18, NPY2R, NECTIN1, PLRG1, RTF1, SS18L2, ECHDC2, ADAM17, DPH7, MARCHF6, SART1, EHMT2, PFDN6, SNRNP40,
DYRK3, GLRX3, PLK1, NMNAT1, SMAD7, ABCF3, DIS3, ATG4D, KLHDC10, IFT20, ASGR2, SIAH2, SNRNP25, PEX11A, SFN, IRGQ, IGF2BP1, MTF2, SDHAF4, PSEN1, PPP1R14C, DUSP11, EIF3L, SNTB1, IFNLR1,
DGAT2, PPP4R2, NIPAL3, EIF2B2, KDM1A, PDK1, SAP30BP, PSMB2, POLR3C, TEPSIN, EXOSC2, NSF, PKP2, GLIPR1L2, ZPR1, EIF2B4, NSUN2, DDX19B, TUBD1, GRAMD1A, RAB5IF, EIF3G, ITPKC, CUL5, ANGPTL4
